Gene set: CPC009 VCAP 6H-thiothixene-10.0
Species: Homo sapiens
Database: Enrichr library LINCS L1000 Chem Pert
Set type: genes differentially expressed after treatment with a drug or compound
Resource: https://clue.io/

Up-regulated or higher (62):
- CBFA2T2 (CBFA2/RUNX1 partner transcriptional co-repressor 2)
- COPZ1 (coat protein complex I subunit zeta 1)
- GNB5 (G protein subunit beta 5)
- SMARCA4 (SWI/SNF related BAF chromatin remodeling complex subunit ATPase 4)
- JPT2 (Jupiter microtubule associated homolog 2)
- GABBR2 (gamma-aminobutyric acid type B receptor subunit 2)
- CDC45 (cell division cycle 45)
- PKP3 (plakophilin 3)
- EPAS1 (endothelial PAS domain protein 1)
- HTR5A (5-hydroxytryptamine receptor 5A)
- ABL1 (ABL proto-oncogene 1, non-receptor tyrosine kinase)
- CLOCK (clock circadian regulator)
- SGF29 (SAGA complex associated factor 29)
- ARHGAP28 (Rho GTPase activating protein 28)
- ABCC5 (ATP binding cassette subfamily C member 5)
- NTRK2 (neurotrophic receptor tyrosine kinase 2)
- FLAD1 (flavin adenine dinucleotide synthetase 1)
- ACTB (actin beta)
- CA12 (carbonic anhydrase 12)
- AASS (aminoadipate-semialdehyde synthase)
- AKR7A3 (aldo-keto reductase family 7 member A3)
- DBP (D-box binding PAR bZIP transcription factor)
- MSH6 (mutS homolog 6)
- ANXA2P2 (annexin A2 pseudogene 2)
- NRIP3 (nuclear receptor interacting protein 3)
- NAXD (NAD(P)HX dehydratase)
- BATF (basic leucine zipper ATF-like transcription factor)
- AAK1 (AP2 associated kinase 1)
- HNRNPA3 (heterogeneous nuclear ribonucleoprotein A3)
- DNTTIP2 (deoxynucleotidyltransferase terminal interacting protein 2)
- NOTCH1 (notch receptor 1)
- TNFRSF11B (TNF receptor superfamily member 11b)
- EIF1AX (eukaryotic translation initiation factor 1A X-linked)
- PDK3 (pyruvate dehydrogenase kinase 3)
- DDB2 (damage specific DNA binding protein 2)
- DCPH1 (damage control phosphatase 1)
- H2BC8 (H2B clustered histone 8)
- OGFRL1 (opioid growth factor receptor like 1)
- CRISP1 (cysteine rich secretory protein 1)
- SLC37A4 (solute carrier family 37 member 4)
- BAP1 (BRCA1 associated deubiquitinase 1)
- GPR12 (G protein-coupled receptor 12)
- ADAM17 (ADAM metallopeptidase domain 17)
- ABI2 (abl interactor 2)
- FKBP15 (FKBP prolyl isomerase family member 15)
- CTAGE1 (cutaneous T cell lymphoma-associated antigen 1)
- PGRMC1 (progesterone receptor membrane component 1)
- CCR9 (C-C motif chemokine receptor 9)
- CHRDL1 (chordin like 1)
- EP400 (E1A binding protein p400)
- ETS2 (ETS proto-oncogene 2, transcription factor)
- CDK2 (cyclin dependent kinase 2)
- DSG2 (desmoglein 2)
- CFAP45 (cilia and flagella associated protein 45)
- ADH5 (alcohol dehydrogenase 5 (class III), chi polypeptide)
- REG1CP (regenerating family member 1 gamma, pseudogene)
- XK (X-linked Kx blood group antigen, Kell and VPS13A binding protein)
- GYPA (glycophorin A (MNS blood group))
- PPFIBP2 (PPFIB scaffold protein 2)
- CLPX (caseinolytic mitochondrial matrix peptidase chaperone subunit X)
- EFCAB11 (EF-hand calcium binding domain 11)
- CLCN7 (Cl-/H+ antiporter 7)

Down-regulated or lower (20):
DRD3, NTRK2, NUDT7, BARX2, G6PC2, ABHD5, HLA-DRA, UBE3B, ASB6, FGA, AMBN, ATOX1, COPB2, CEBPE, HNF4A, DHRS2, C19orf53, HNRNPH2, EPS8L2, KDR
